Organism: Homo sapiens
Source: Enrichr library LINCS L1000 Chem Pert Consensus Sigs
Set type: genes differentially expressed after treatment with a drug or compound
Resource: https://maayanlab.cloud/sigcom-lincs/#/Download

Up-regulated or higher (241):
ABCF1, ADA2, ADAM28, ADGRG2, ADH5, ADO, AGR2, AIM2, AKAP7, ALDH3B2, AMIGO2, ANKRD11, ANO1, ANXA6, APOA1, APOBEC3B, ASRGL1, ASS1, ATF5, ATP2B1, ATP8B1, BCL10, BCL11A, BEX1, BEX3,
BICC1, BLMH, BMP2, BPIFA1, BST2, BTK, CA12, CA2, CACNA1D, CALML3, CARTPT, CBR3, CBX6, CCL17, CCL18, CCNB2, CCNF, CCT4, CD1B, CD1E, CD200, CD209, CDC20, CDHR1, CDK5RAP3,
CEACAM5, CES1, CFD, CFH, CHEK1, CHGB, CHP2, CLCA4, CLEC11A, CLGN, COL1A2, COL4A5, COL6A1, COL6A2, CP, CPVL, CRABP1, CRIP1, CRIP2, CSNK1A1, CSPP1, CSRP1, CX3CR1, CXCL12, CYCS,
DAB2, DEPTOR, DHRS2, DHRS9, DKK1, DNAJC12, DNALI1, DUSP11, DUSP2, DUSP7, EEF1A2, EEF1D, EFHC1, EGR3, EIF3D, EIF4A1, EIF4G1, EIF5A, EML1, ENPP1, ERAP2, ESR1, ETFB, F13A1, FGG,
FOXA1, FST, FZD6, GAS1, GATA6, GBP2, GNA15, GNAI1, GPC3, GPD1L, GRAMD1C, GREB1, GSTM3, GTF2B, HAL, HAS2, HLA-DRA, HSD17B11, HSPA6, HSPA8, ID2, IDH3A, IER3, IGFBP1, IGFBP4,
IKZF1, IL6R, INHBB, INSR, INTS8, IRF8, KCNN4, KLF10, KLF13, KLK7, KRT10, LAMP5, LDAH, LEF1, LGALS9, LMNA, LRRC17, LRRC41, LRRFIP1, LY6E, LYPD1, LYZ, MARCKS, MDK, MEIS1,
MLPH, MMD, MMP2, MS4A4A, MSL1, MT1X, MTERF3, MUC5B, MYB, MYLK, NAV3, NBPF10, NLGN4X, NPRL2, NPTX2, NR2F6, NR3C1, NR4A2, NRIP1, NSG1, NTS, NUP210, NVL, PCOLCE, PDGFRA,
PDLIM1, PIP, PLEKHM1, PRKACB, PRR7, PSMC3, PSMD10, PTBP2, PXDN, RAB11FIP1, RALGDS, RBPJ, REC8, RECK, RNASET2, RPF1, RRAGD, RRP12, RRS1, RUFY3, S100A7, S100A8, SCGB1D2, SCGB2A1, SCGB2A2,
SEMA3C, SETBP1, SI, SLC1A1, SLC20A1, SLC25A24, SLC26A2, SLC26A3, SLC35A3, SMAD1, SMAD3, SNAP25, SNRPB, SNX7, SPON2, SRSF5, SST, STK39, TBC1D31, TBC1D9, TF, TFAP2C, TFF1, TFF3, TFRC,
THY1, TMSB15A, TOX3, TPBG, TPM2, TRPS1, TSC22D1, TTC39A, TUBA1A, TWIST1, TXNDC9, U2AF1, UGT2B17, VPS72, WFS1, ZC2HC1A

Down-regulated or lower (242):
APOLD1 MACF1 MRPS2 COMT MTCL1 STXBP6 UBA6 ARF3 CAVIN2 RAI14 IARS2 YWHAH MPZL2 FOS GPC4 FOLR1 KCNJ15 DIPK1A PLS3 NSDHL TGFBR2 SAMD4A SCD CDR2L PMM2
SORD LYN COCH TNIK PRSS8 CXCL1 HBD PDGFC RAPGEF5 VDAC1 UPP1 UXS1 STXBP2 CXCL10 CAV2 PPL FKBP11 ACAA1 IDI1 WFDC2 CLDN4 HLF PALLD NUPR1 NOX4
S1PR1 PNMA2 CHAC1 CXCL2 FXYD1 CYFIP1 CDH1 S100A11 DIO1 BBOX1 SV2B LSM5 DLG1 FZD7 GALC CREB1 RNF128 ATP6V0E2 GADD45B NME4 JPT2 COBL MXRA7 PEBP1 RGS2
PLPP3 SH3YL1 SMS BHMT2 EPHA4 ANXA1 SDC2 CHERP CXCL5 WASF1 ELL2 STOM GALNT3 COG7 DYNC1I1 GSAP TCTA LGALS1 POLB CYP1B1 EFNB2 ITM2A ADGRF5 NEBL NEFM
KCNJ16 CD320 CLDN1 AKR1C1 TGM2 GBP1 MYO1E RASGRP1 CD96 SFRP4 CSTA AZGP1 JAG1 FBN2 TSPYL5 CXCL9 CHI3L1 DOCK9 NCF4 YAP1 SORBS2 SLC39A8 TIMP3 TPD52L1 LRP5
MYO1B SNCA COLGALT2 DLC1 PRDX2 MAP3K7CL SSX1 FERMT2 TIMP1 SERPINF1 CYP1A1 GTF2IRD1 CCN2 CASP10 TPM4 NMB TSPAN13 GNAS CCDC86 PLEKHB1 COXFA4 RAB27A CCNB1 CCDC92 INSIG1
ZFP36L1 NAV2 JCHAIN TACSTD2 HSD17B6 CLEC5A ASNS AKR1C2 ALDH1A1 ZBTB16 DYSF GSPT1 GATAD2A LZTS3 CCN1 RPS6KA2 HTRA1 CRYBG1 EPCAM CREG1 ARL6IP1 FLRT2 PIK3CA PTPRK FAS
AGT CYB561 GPRC5B MBNL2 ADAM10 KRT15 RELN ORAI3 TENM1 AUTS2 AKAP8 KANK1 HLA-DQA1 IL32 RHOB NXN LMO3 RELB IKBKE GPX3 CEACAM1 NID2 HMOX1 IGLL1 CEACAM8
HK2 TPST2 CYFIP2 ABLIM1 TCIM LIPG TNFAIP6 FABP7 RPS4Y1 LTF KLK3 MMP12 MET ITGAV PGD PIP4K2A DMD OLFM4 GRB7 BHMT TGFA ANXA3 SSBP2 CREB3L2 BAX
RGS1 GPRC5A SFRP1 HERPUD1 ITGA6 ADARB1 PCTP CIAO3 GJA1 ABCB6 TBC1D9B GABRP CXADR CTSB OXSR1 REEP5 ARG2

Gene set: Isoguvacine
